Cytarabine (hydrochloride)_NCI-H460
Homo sapiens, Harmonizome dataset Tahoe Therapeutics Tahoe 100M Perturbation Atlas

Cytarabine (hydrochloride) perturbation in NCI-H460 cell line (Tahoe Therapeutics)

Set type: drug perturbation
Association: gene-drug perturbation associations by differential expression of gene following drug perturbation
Measurement: gene expression by RNA-seq

Increased expression (100):
MDM2, ZC3HAV1, SPAG9, HSP90B1, PDE3A, ASCC3, MAP4K4, HSPA5, PCBP2, SMOC1, SOD2, KMT2C, DNER, OGA, KDM6A, CXCL8, BZW1, MON2, TNFRSF10B, WDR43, RYR2, REV3L, RAB1A, PTEN, DDB2,
PMAIP1, RBPJ, PSME4, HYCC1, CREB5, GRB10, P4HB, HNRNPA1, ATAD1, PPM1D, CANX, WTAP, FN1, B2M, OASL, GADD45A, RABGEF1, NUP58, FAM13A, GOLGA4, NFAT5, PABPC1, ZNFX1, B4GALT5, CAMTA1,
RAB7A, HELZ, EEF2, TRA2A, POLR2A, FNDC3A, S100A6, SCN3A, BHLHE40, CSNK1G1, CNOT2, ABL2, KMT2E, DENND4A, RIGI, PTPRM, PPP1R15A, UBA6, CALR, BIRC6, CCNL1, ACTG1, ATF3, GPHN, TNFRSF10D,
FDXR, BDP1, ETV3, MYL6, SDC4, ZMAT3, GDF15, COPA, ARIH1, HSPA4L, SAR1A, PSMD14, ERO1A, ARHGAP26, SREK1, CXCL1, VCL, HILPDA, JMJD1C, IARS1, IFRD1, BTAF1, DENND1A, MKLN1, EIF4B

Decreased expression (100):
- CDH11 (cadherin 11)
- GDA (guanine deaminase)
- TXNRD1 (thioredoxin reductase 1)
- GAPDH (glyceraldehyde-3-phosphate dehydrogenase)
- ASPH (aspartate beta-hydroxylase)
- GRAMD1B (GRAM domain containing 1B)
- PSD3 (pleckstrin and Sec7 domain containing 3)
- EFNA5 (ephrin A5)
- CYP1B1 (cytochrome P450 family 1 subfamily B member 1)
- PDE10A (phosphodiesterase 10A)
- NAMPT (nicotinamide phosphoribosyltransferase)
- MYOF (myoferlin)
- TM4SF1 (transmembrane 4 L six family member 1)
- PITPNC1 (phosphatidylinositol transfer protein cytoplasmic 1)
- COL8A1 (collagen type VIII alpha 1 chain)
- PDE4D (phosphodiesterase 4D)
- COL5A2 (collagen type V alpha 2 chain)
- SLC7A11 (solute carrier family 7 member 11)
- MAML3 (mastermind like transcriptional coactivator 3)
- HSP90AA1 (heat shock protein 90 alpha family class A member 1)
- TRIO (trio Rho guanine nucleotide exchange factor)
- TFPI2 (tissue factor pathway inhibitor 2)
- CENPF (centromere protein F)
- CD55 (CD55 molecule (Cromer blood group))
- PDLIM5 (PDZ and LIM domain 5)
- NRCAM (neuronal cell adhesion molecule)
- SLC2A3 (solute carrier family 2 member 3)
- MFF (mitochondrial fission factor)
- LIMCH1 (LIM and calponin homology domains 1)
- CTSC (cathepsin C)
- VIM (vimentin)
- TOP2A (DNA topoisomerase II alpha)
- FTL (ferritin light chain)
- PTGR1 (prostaglandin reductase 1)
- ERRFI1 (ERBB receptor feedback inhibitor 1)
- SMYD3 (SET and MYND domain containing 3)
- RPS2 (ribosomal protein S2)
- PTPN12 (protein tyrosine phosphatase non-receptor type 12)
- SLC38A2 (solute carrier family 38 member 2)
- TMSB10 (thymosin beta 10)
- RGS2 (regulator of G protein signaling 2)
- ASPM (assembly factor for spindle microtubules)
- DST (dystonin)
- SLC7A2 (solute carrier family 7 member 2)
- FLNB (filamin B)
- NEK7 (NIMA related kinase 7)
- TNPO1 (transportin 1)
- SAMD4A (sterile alpha motif domain containing 4A)
- MKI67 (marker of proliferation Ki-67)
- ARHGAP29 (Rho GTPase activating protein 29)
- SLC44A1 (solute carrier family 44 member 1)
- NDRG1 (N-myc downstream regulated 1)
- SPTBN1 (spectrin beta, non-erythrocytic 1)
- BCAR3 (BCAR3 adaptor protein, NSP family member)
- BASP1 (brain abundant membrane attached signal protein 1)
- DCBLD2 (discoidin, CUB and LCCL domain containing 2)
- LAMB1 (laminin subunit beta 1)
- ANTXR1 (ANTXR cell adhesion molecule 1)
- ADARB2 (adenosine deaminase RNA specific B2 (inactive))
- SRGN (serglycin)
- KRT19 (keratin 19)
- CRIM1 (cysteine rich transmembrane BMP regulator 1)
- BDNF (brain derived neurotrophic factor)
- PRDX1 (peroxiredoxin 1)
- SRGAP1 (SLIT-ROBO Rho GTPase activating protein 1)
- RAB3B (RAB3B, member RAS oncogene family)
- GPAT3 (glycerol-3-phosphate acyltransferase 3)
- OSMR (oncostatin M receptor)
- MT2A (metallothionein 2A)
- RPS24 (ribosomal protein S24)
- TGFBI (transforming growth factor beta induced)
- EPB41L3 (erythrocyte membrane protein band 4.1 like 3)
- SORBS2 (sorbin and SH3 domain containing 2)
- PALLD (palladin, cytoskeletal associated protein)
- RPS23 (ribosomal protein S23)
- PYGL (glycogen phosphorylase L)
- TBC1D8 (TBC1 domain family member 8)
- TFPI (tissue factor pathway inhibitor)
- TBXT (T-box transcription factor T)
- RPS6 (ribosomal protein S6)
- ANKRD28 (ankyrin repeat domain 28)
- DOCK5 (dedicator of cytokinesis 5)
- NPAS2 (neuronal PAS domain protein 2)
- RTN1 (reticulon 1)
- CDK6 (cyclin dependent kinase 6)
- ZEB2 (zinc finger E-box binding homeobox 2)
- RPL31 (ribosomal protein L31)
- GREM2 (gremlin 2, DAN family BMP antagonist)
- CTSL (cathepsin L)
- EZR (ezrin)
- CALM2 (calmodulin 2)
- TGFBR1 (transforming growth factor beta receptor 1)
- SLC20A1 (solute carrier family 20 member 1)
- AKR1C1 (aldo-keto reductase family 1 member C1)
- PRKACB (protein kinase cAMP-activated catalytic subunit beta)
- ANK3 (ankyrin 3)
- CLTC (clathrin heavy chain)
- ATXN1 (ataxin 1)
- RASSF8 (Ras association domain family member 8)
- ETV1 (ETS variant transcription factor 1)
